Organism: Homo sapiens
Source: Enrichr library LINCS L1000 Chem Pert
Set type: genes differentially expressed after treatment with a drug or compound
Resource: https://clue.io/

Up-regulated or higher (123):
CAPN6 CD84 CCL11 ADH5 TIMM44 ZC3H7B DPM2 GLP1R BAX AAGAB CEBPD CCL18 FSCN1 NUP210 AKR1C2 ZNF451 ITGB3BP ARFGAP2 DGKE HTR5A ADAMTS7 GNAT3 F11R EPN2 CCR1
BTG3 RASGRF1 CDK8 UBE2J1 MBNL1 ARHGEF3 GATA4 CTBP2 BARX2 CHEK1 FZD1 DNMT3L FERMT2 P2RY13 KLF9 PTPRB MNAT1 HSD17B6 PRKAG2 RPS6 ADCYAP1 CST8 DCTN5 NFYA EZH1
APBB2 ERG GRM4 ATP2B1 EN2 EDEM3 GPR161 PTPN2 HPRT1 ATF7IP ANGPT2 FN1 PROS1 CAPZB EED CSDE1 BABAM2 BAG4 FLT1 RETREG2 PAFAH1B1 HLF KLHDC2 MARS1 TRAPPC6A
CXCL11 KLHL22 TOPBP1 AFF3 ADA RALB NUDCD3 AMDHD2 PKP3 DOCK6 CPT1A HNRNPUL1 HEXA AZI2 ESRRB CLSPN EPS15 C5 ME2 CFH APBA1 DIMT1 CCDC144A BAIAP2 IFNA2
PLS1 ADO CDKN1C DAG1 NPRL3 ZWILCH BLCAP BRD3OS ARID5B DCTD MOG ACSBG1 DYNLL1 LSM14A CACNA2D2 PDCD1LG2 CDC14A CENPS OR2B2 IL17RC C6orf47 ATP11B FLNA

Down-regulated or lower (201):
ABCC6, ABHD2, ABR, ACOT13, ACTB, ACTL6B, ACTR5, ADAM5, ADCY1, ADGRE3, ADRB2, ADSS2, AGGF1, AKT1, ALDH18A1, ALOX12, AMBRA1, AMD1, AMH, ANKHD1, ANKRD2, ANKRD36BP2, ANO10, AP1S1, APPBP2,
APRT, ARAP3, ARF6, ARFGEF2, ARHGAP26, ARIH2, ARL1, ARMC8, ARMCX5, ARSB, ARSD, ASB1, ASNS, ATP5MJ, ATP6AP2, ATP6V0A1, ATP6V0A2, ATP6V0A4, ATP6V1D, ATP8B2, ATP8B4, BAD, BCKDHB, BCL6, BLOC1S1,
BTF3P11, BZW1, C19orf53, C2CD2, C6, C7, CABIN1, CAPZB, CASP7, CCNC, CCND2, CCNH, CCPG1, CD47, CD86, CDC16, CDC42EP3, CDKL5, CDKN2D, CEP104, CES1, CES3, CETN3, CHD9, CHIC2,
CHKA, CHST3, CIAO3, CLDN9, CLK4, CNGB3, CNOT4, COA1, COASY, COBLL1, COL4A6, COL5A1, COX5B, CPLANE1, CRK, CRYBB1, CTTN, CUL9, DAXX, DBN1, DCAKD, DDX6, DEGS1, DENR, DIPK2B,
DLGAP1, DPF2, DPY19L2P2, DTNA, DUSP3, EED, EFCAB14, EGFR, ELF5, FERMT2, FGF18, FGFR2, FKBP4, FLNB, FOLH1, FRAT1, FRAT2, FUBP1, FXYD3, GABBR2, GABRG2, GABRR2, GAS6, GAS7, GDF2,
GFER, GFI1B, GK, GM2A, GNAI1, GNB3, GPATCH3, GPX1, GPX7, GRID2, GRK3, GTPBP4, GUCY1A2, H2AC4, H2AC6, H2AC8, HAUS6, HGF, HLA-DPA1, HMGCS1, HNRNPC, HPGDS, HSPA1A, HSPB7, HTR3A,
IFFO1, IKBKE, IL1B, IL27RA, INAVA, INPP1, INPP5B, IPO7, JMJD6, KIFBP, LAGE3, LPGAT1, LSR, MYL9, NALF2, NPEPL1, NRG1, NT5DC2, NUP133, OXCT1, PAFAH1B3, PDX1, PIP4K2B, PLEKHH3, PRR5,
PSME2, PSMG1, REEP4, RPA1, RPL37, RPL39L, RRP12, SACK1E, SATB1, SMNDC1, SNCA, SNHG20, SPTAN1, STAT5B, STXBP2, TEDC2, TGFBR2, TIMM17B, TNIP1, TPD52L2, TRAPPC13, TSLIG2, UBE3B, WASF3, XK,
ZC2HC1C

Set: CPC011 VCAP 24H-flucytosine-10.0
